# BRD-K70642949_GSK-2334470_PC3_24_h_3.33_um

Organism: Homo sapiens
Source: Harmonizome dataset LINCS L1000 CMAP Signatures of Differentially Expressed Genes for Small Molecules
Set type: small molecule perturbation
Association: gene-small molecule associations by differential expression of gene following small molecule perturbation
Measurement: gene expression by L1000 assay

Increased expression (45):
LY75 NEDD9 ARHGEF12 TSPAN13 EMP1 MT1X MT1F TGIF1 FAR2 DNAJC12 CLU CD9 CEACAM6 SLC27A2 SLC1A1 CPM TRH PDE4D ARHGEF6 WEE1 EGR1 DRC9 LOC100505650 1060P11.3 AGR2
MT1G ALDH3B1 PBLD CCN1 TCIM MT1H GPM6A STAT1 ZIC1 MT1HL1 AGTR1 PRSS23 IGFBP7 C2CD5 TEX10 DDAH1 MT1E CXCL13 PPM1H SERPINB1

Decreased expression (60):
ACAT2, ACSL1, AK4, AKR1B10, ANXA3, ATG3, AZGP1, CA2, CALML3, CALML5, CD36, CHST15, CILP, CLCA2, CNTNAP2, COL17A1, COL8A2, CPE, CRABP2, CYB5A, DHCR7, DPT, DSC3, FBLN2, FLRT2,
G3BP1, GAL, GNA11, GPX3, HLA-DQA1, HP, IFRD2, IGFBP5, KLK5, KRT14, KRT16, KRT6A, KRT6B, LTB, MFAP5, MLLT11, PBX3, PDGFRL, PLAGL1, PLOD2, PMAIP1, PSPH, RARRES2, RGS5, S100A2,
SCD, SERPINB5, SFRP1, SLC25A37, SLC2A1, TCN1, TGFBR2, THBS4, ZBTB18, ZNF395
